# BRD-K72723676_Benzethonium chloride_MCF7_6.0_h_10.0_um

Organism: Homo sapiens
Source: Harmonizome dataset LINCS L1000 CMAP Signatures of Differentially Expressed Genes for Small Molecules
Set type: small molecule perturbation
Association: gene-small molecule associations by differential expression of gene following small molecule perturbation
Measurement: gene expression by L1000 assay

Increased expression (38):
- HMGCS1 (3-hydroxy-3-methylglutaryl-CoA synthase 1)
- S100A10 (S100 calcium binding protein A10)
- ATP1A1 (ATPase Na+/K+ transporting subunit alpha 1)
- BICC1 (BicC family RNA binding protein 1)
- KRT5 (keratin 5)
- RPS4Y1 (ribosomal protein S4 Y-linked 1)
- TATDN2 (TatD DNase domain containing 2)
- PLXNC1 (plexin C1)
- THBS2 (thrombospondin 2)
- ICAM1 (intercellular adhesion molecule 1)
- TSC22D3 (TSC22 domain family member 3)
- RPS11 (ribosomal protein S11)
- ITGAE (integrin subunit alpha E)
- CADM1 (cell adhesion molecule 1)
- 1060P11.3
- ATF3 (activating transcription factor 3)
- SLC67A1 (solute carrier family 67 member 1)
- DPP4 (dipeptidyl peptidase 4)
- PRR7 (proline rich 7, synaptic)
- F12 (coagulation factor XII)
- TIMP2 (TIMP metallopeptidase inhibitor 2)
- NNT (nicotinamide nucleotide transhydrogenase)
- MSMO1 (methylsterol monooxygenase 1)
- SLC7A11 (solute carrier family 7 member 11)
- DDIT4 (DNA damage inducible transcript 4)
- COL15A1 (collagen type XV alpha 1 chain)
- KRT15 (keratin 15)
- SDC2 (syndecan 2)
- TNFRSF11B (TNF receptor superfamily member 11b)
- G0S2 (G0/G1 switch 2)
- NPC2 (NPC intracellular cholesterol transporter 2)
- TXNIP (thioredoxin interacting protein)
- GATM (glycine amidinotransferase)
- WASHC4 (WASH complex subunit 4)
- RCAN1 (regulator of calcineurin 1)
- TXN (thioredoxin)
- VCAN (versican)
- S100A2 (S100 calcium binding protein A2)

Decreased expression (31):
CTNND1, JMJD6, SERPINB9, FGFR2, SKP1, FABP4, CPS1, HBEGF, JAG1, DFFB, PTGS2, RUVBL1, GHR, IGKV4-1, CCL5, HPGD, JUP, NFKB2, SRGN, CP, MSLN, HSPA1A, AVPI1, DLX2, IGFBP7,
NR2F6, CCL20, IGKV1-5, CXCL13, XIST, STAB1
